Organism: Homo sapiens
Source: Enrichr library Kinase Perturbations from GEO
Set type: genes differentially expressed after knockdown, knockout, mutation or overexpression of the named gene
Resource: http://www.ncbi.nlm.nih.gov/geo/

Up-regulated or higher (300):
ABAT, ABCD3, ABHD11, ABI2, ACACA, ACE, ACOT8, ACOT9, ADAM10, ADGRF5, ADH7, AFTPH, AKAP10, ALB, ALG8, ALOXE3, ANAPC4, APLP2, ARHGAP11A, ARHGDIA, ARL10, ARRDC5, ASPM, ATP6V0B, ATP6V1E2,
B3GAT1, BACH2, BARHL1, BOK, C11orf65, C15orf61, C18ORF21, C19orf12, C1orf159, C6orf62, CACNB2, CAPN5, CASKIN1, CCDC198, CCDC43, CD68, CDC42BPG, CDC42EP5, CDK10, CDKN2C, CETN3, CFTR, CHD6, CLBA1, CLDN10,
CLPP, COG2, COMMD10, COPZ2, CP, CPNE5, CRHR2, CTNNA1, CTSA, CTSK, CTSS, CYLD, CYP27A1, DAB2, DEDD2, DENND2C, DGCR8, DIS3, DLG3, DMRTC2, DNAAF11, DOK1, DVL2, EDC3, EFS,
EHD4, ELF2, ELK4, ELOF1, ENTPD5, EPHA1, EPHB1, ERLIN1, EXOC6, EXOSC2, EXT2, F12, FAM234B, FBXL12, FEZ1, FMNL3, FOLR1, FTSJ3, FZD4, GALNS, GAP43, GDPD2, GET1, GFRA4, GGA3,
GJB1, GNG13, GSC, GSG1L, GTPBP1, HAS2, HDAC9, HNF4G, HSD17B6, HSP90B1, ID2, IFNGR2, IGFBP4, IGSF3, INHBE, IRF7, ITGA2B, ITGB4, ITLN1, JAG2, KCNIP2, KCTD10, KIFC2, LACTB, LDHC,
LDLR, LIN7A, LOXL1, LRCH1, LRPAP1, LRRC1, LSM4, LY6G5B, LY75, MAL2, MAP3K8, MAPK3, MAPK8IP1, MAPK9, MAT2A, MCM3, ME3, MED9, MLC1, MMAB, MRC2, MRPL36, MSH6, MTCH1, MTHFSD,
MTMR6, MYH14, MYL3, MYO1F, MYOG, NAP1L1, NCLN, NDUFB2, NFYA, NHEJ1, NID2, NKG7, NME5, NOTUM, NPDC1, NR1H4, NR2E1, NUDT19, NUSAP1, NUTF2, ODAD4, OGDH, OSBPL2, PALS2, PARD6G,
PARK7, PCNX2, PCOLCE2, PCYT1B, PDGFB, PDGFRL, PEDS1, PELP1, PHC1, PI4K2A, PIH1D1, PIK3C2A, PIP4K2C, PLEKHA4, PLEKHA5, PLXNA3, PLXNB3, POLA2, POLD1, PPM1H, PPP1R1A, PPP1R9A, PRKRA, PRM3, PRODH2,
PSMG1, PTDSS2, PTPN4, PTPRU, PURG, QPCTL, RAB11FIP4, RAB26, RAB3D, RAB5C, RASGRP2, RASSF3, RBKS, RBM10, RBPJ, RCL1, RHOB, RIMS3, RNASEH2C, RND2, ROBO4, ROPN1, RRAGD, RUNX3, SCNM1,
SDC3, SEC23IP, SELPLG, SERPIND1, SFT2D3, SH2D2A, SLC22A17, SLC26A1, SLC27A1, SLC35A4, SLC4A9, SLC7A1, SLCO2A1, SMTNL1, SNX1, SPMIP7, SPR, SRA1, SRFBP1, SSB, SSU72, STARD7, STK39, STMN1, STUM,
STX3, SUGT1, TAF4B, TAF9, TAFAZZIN, TAGLN3, TCEA3, TCTN3, TEAD1, TEX55, TIGAR, TIMM13, TMEM106B, TMEM126A, TMEM176B, TMEM270, TNFSF10, TPR, TRAF5, TRAFD1, TRAPPC4, TREH, TRMU, TROAP, TSHZ2,
TTC29, TTC7A, TTLL10, TUBA4A, TUBGCP3, TUFM, UBE2O, UBE2R2, USP36, USP9X, UTF1, VAMP2, VAV1, VPS37C, WAPL, WDR54, WDR74, WDR82, WEE1, WIZ, WNT9A, WTAP, XRCC2, ZNF790, ZSCAN12

Down-regulated or lower (300):
ACACB, ACOT1, ADAM33, ADGRA3, ADGRL3, ADHFE1, ALDH3B1, AQP7, ARID5B, ARIH2, ARL13B, ARTN, ASPRV1, ATG5, ATP13A2, ATP5PO, ATP6V0A4, ATXN2L, AXL, B3GALT4, BANP, BCAT1, BIRC2, BIRC3, BMPR1B,
BRAP, BRMS1, C12orf57, C17orf67, C18orf32, C1orf53, C20orf96, C2CD3, C4orf36, C6orf120, CA14, CACNB3, CAPZA3, CASP2, CATSPER4, CCDC116, CCDC9B, CCK, CCT6B, CDC42EP1, CFAP68, CHGA, CHRDL1, CHST1, CILK1,
CIMAP1C, CLCN3, CNKSR1, CNMD, CNTN1, COL25A1, CRELD1, CRK, CRTAP, CRYGS, CSNK2B, CTBP1, CTXN1, CUL1, CXADR, CYP4F12, DCUN1D3, DDX19B, DENND2A, DHX35, DLK1, DNAAF19, DPEP3, DPP8, DUSP11,
DUSP8, ECH1, ECT2, EFCAB3, EGLN2, EIF3G, ENOX1, EPC1, ERP27, ETV4, EXOC1, EXOSC8, FAM8A1, FDX1, FEN1, FGF1, FGF14, FHIT, FJX1, FKBP11, FLT1, FOSL1, FOXRED1, FXYD5, FYN,
GABRA5, GALNT12, GGA2, GGH, GIMAP4, GNG4, GPR146, GPT2, GPX5, GRAP, GSTO2, GTPBP10, GTPBP4, HAAO, HDAC5, HIVEP3, HNF1B, HOXA7, HPSE, HTR7, IER3IP1, IFT140, IFT20, IFT81, IGHMBP2,
IMP4, IPO13, IRAK2, IRS1, ISCU, KCMF1, KCNJ8, KDR, KIF21A, KLF9, LARP6, LCN8, LCP2, LDOC1, LMLN, LMO4, LOC81691, LRIG1, LRP2, LRRC15, LYRM7, MAPKAPK2, MAPKAPK3, MARK2, MAT1A,
MBD1, MCF2L, MCM6, MED22, MED27, MEIG1, MEN1, METTL3, MKRN1, MLYCD, MMAA, MMP3, MOAP1, MPPED1, MPV17L, MRPL16, MTRF1L, MVP, NCK1, NDRG1, NIT2, NKX2-6, NR5A1, NSD1, NUCLEOLIN,
NUDT18, NUDT8, OMA1, OVOL2, PAIP2B, PAPOLG, PAPPA, PCSK7, PDE4A, PDHX, PDIK1L, PGM2, PHACTR1, PHYHIPL, PI4KA, PKP4, PLA2G4B, PLVAP, PLXNA1, PRDM16, PSD, PSMC6, PSMD10, PSMD2, PSPC1,
PSTPIP1, PTGES3, PTPN2, PTPN7, PYGO2, RAB19, RAB3IL1, RAVER1, RERE, RETSAT, REX1BD, RFC4, RGS14, RGS19, RND1, RNMT, RPL37A, RPUSD2, SAP30L, SAXO5, SCARF2, SEC11A, SEMA3C, SENP3, SEPTIN14,
SEPTIN5, SERPINA1, SFRP1, SFXN4, SH2D6, SHC1, SHMT1, SHQ1, SIRT4, SLC12A4, SLC25A46, SLC27A5, SLC2A6, SLC37A3, SLC3A1, SLC45A4, SLC6A6, SMAD6, SNRK, SPPL3, SPZ1, SQOR, SS18, ST14, STX6,
STX8, SUCLG2, SYTL2, TAF10, TBC1D8, TEX101, TFF2, TGM2, TIMM50, TINF2, TMC7, TMCO5A, TMED1, TMED4, TMEM160, TMEM70, TMTC2, TNF, TNFRSF13B, TNK2, TOM1, TOR1AIP1, TPD52, TRAPPC2L, TRARG1,
TREML2, TSPAN2, TTC3, TTN, TTYH2, TUB, TUBB6, TXNIP, UPF2, USP20, UXT, VASN, VPS13A, VRK3, WDR7, WFDC2, XTBD1, YES1, ZC3H12B, ZFTA, ZNF277, ZNF32, ZNF496, ZNF516, ZNRF2

Gene set: ERBB2_knockdown_235_GSE8373
Study: GSE8373
